Azathioprine-54 mg/kg in Water-Rat-Bone marrow-1d
Rattus norvegicus, Enrichr library DrugMatrix

Set type: genes differentially expressed in rat or human cells and tissues after a compound
Resource: https://ntp.niehs.nih.gov/drugmatrix/

Up-regulated or higher (294):
Abtb1, Acaa2, Acta2, Adgre5, Aif1, Akr1a1, Alas2, Alox15, Alox5ap, Anxa1, Apoe, Arap1, Arhgap45, Arl5c, Arl8a, Arpc1a, Atosb, Atp5f1d, Atp5mc3, Atp5pb, Atp6ap2, Atp6v1c1, Banf1, Bcas2, Bloc1s2,
Bms1, Bnip3l, Bpgm, Bud23, C1h11orf98, C1qa, C1qb, C1qbp, C1qc, C5ar1, Ca3, Cavin3, Cbln2, Ccdc12, Ccdc47, Ccl6, Ccng1, Cd1d1, Cd302, Cd320, Cd36, Cd37, Cd48, Cd53, Cd63,
Cd74, Cdc25b, Cdc42, Cdr2, Ceacam1, Cebpd, Cert1, Chst12, Cish, Clec4a3, Clybl, Cnpy3, Coa5, Col9a2, Copa, Copb2, Cops9, Cotl1, Cox7a2l, Cpne3, Cpt1a, Creg1, Cstb, Ctla2a, Ctss,
Ctsz, Cul3, Cuta, Cxcl12, Cxhxorf38, Cycs, Deaf1, Degs1, Dennd4b, Dennd5a, Dnase1l3, Dock8, Dohh, Dpp7, Dram2, Dusp2, Dynll1, Eif2s1, Eif3g, Eif4ebp1, Exoc3l4, Fam98a, Farsb, Fbxw11, Fcf1,
Fcgrt, Fcna, Fcnb, Fmnl1, Fnbp4, Fth1, Furin, Gadd45a, Gar1, Gars1, Gda, Gdi2, Git2, Glmp, Gng2, Golga7, Gpnmb, Gpsm3, Grn, Gss, Gsta2, Gstp1, Gtf3c1, Hal, Hck,
Hikeshi, Hipk1, Hmox1, Hp, Hspa8, Hspe1, Id3, Ifit1, Il16, Inpp5d, Iqgap3, Isca1, Itgb2, Kansl1l, Kansl2, Kcna2, Khk, Kmt5c, Lamtor1, Larp7, Ldha, Ldhal1, LOC120101643, LOC641523, Lrba,
Lsp1, Ly86, Lyar, Map2k1, Map4k2, Marcks, Mgat3, Mkrn1, Mob1a, Mpp1, Mrpl17, Msrb1, Myadm, Myo1g, Ndufa5, Ndufb8, Nedd4, Nedd8, Nek7, Cbfb, Nkg7, Npm1, Or1e35b, Or7a38e, Ostf1,
Papss1, Pdia3, Pgam1, Pgap6, Pgls, Pilrb2l2, Pip4k2a, Plac8, Pnrc2, Polr2g, Ppp1cc, Ppp1r18, Ppp3ca, Prdx1, Prf1, Prkd3, Prkra, Psma1, Psma4, Psma6, Psmb10, Psmb3, Psmb7, Psmd4, Psme1,
Psmg1, Ptp4a3, Ptpn7, Pttg1ip, Pycard, Rab11a, Rab29, Rac1, Rasa3, Rfx7, RGD1561181, RGD1563521, Rgr, Rheb, Rhoc, Rhog, Rnf10, Rpl10, Rpl10a, Rpl12, Rpl23, Rps10, Rps19, Rraga, Rrp7a,
Rsad2, RT1-Da, RT1-DMb, Rtl8a, S100a4, Scn4a, Sdf2l1, Sdhb, Selenop, Selenow, Septin1, Septin5, Serp1, Serpina3m, Sft2d1, Skap2, Slc25a3, Slc25a36, Slc35b2, Slc40a1, Slc48a1, Slc7a7, Slc7a9, Smco4, Snx3,
Sparc, Srgn, Srsf5, Stk10, Stmp1, Sub1, Swi5, Syk, Tagln, Tagln2, Taldo1, Tbca, Tgfbr1, Thpol1, Tmcc2, Tmem176a, Tmem41a, Tmem50a, Tpm2, Tpm4, Traf3ip3, Tram1, Trim28, Tspan3, Ttc1,
Ttyh3, Txnip, Tyrobp, Ube2b, Ube2r2, Ucp2, Urah, Uso1, Utp3, Vcam1, Vps29, Vps36, Wbp2, Wdr45, Wipf1, Xpo7, Ybx3, Ypel3, Znrf1

Down-regulated or lower (306):
Abcb10, Abcb6, Adora3, Adra1b, Akap17a, Alad, Ankrd13c, Anp32e, Ap2m1, Arf5, Arl6ip5, Arpc1b, Asic3, Asns, Atg101, Atp2b1, Atp5f1a, Atp5f1c, Atp5mc1, Atp5mf, Baat, Bach1, Baz1b, Brd7, Bzw2,
C17h6orf62-ps1, Carhsp1, Ccna2, Ccne1, Cdc45, Cdc50a, Cdca4, Cdca8, Cdh1, Cdk1, Cdk11bl1, Cdkn2c, Cdkn3, Cdv3l1, Cenpt, Cfl1, Chchd3, Chmp5, Chst10, Chtopl1, Churc1, Cic, Cisd1, Cited4, Cks2,
Clta, Cltc, Col1a1, Cops4, Cops6, Coxfa4l3, Cr1l, Ctbp1, Dazap1, Ddx39a, Dek, Dhrs1, Dlgap5, Dnajc9, Dnmt1, Dot1l, Dusp14, Dut, Eef1b2, Eef1g, Eif3h, Eif4e, Eif5, Emb, Emc3,
Emc6, Eri1, Ewsr1, Fam117a, Fam120a, Fam174a, Fam89b, Fancd2, Fbxw5, Fn3k, Folr1, Foxa3, Gabarap, Gapvd1, Gata1, Gclc, Ghdc, Glod5, Glul, Gmfg, Gripap1, Gtpbp2, Guk1, Gypc, H1f0,
H2az2, Haus4, Hemgn, HIAT1, Hk1, Hmbs, Hmga2, Hmgb1, Hmgb2, Hmgn1, Hnrnpk, Hnrnpm, Hspa5, Hypk, Ibsp, Igfbp5, Ikzf5, Imp4, Incenp, Inhbe, Ip6k1, Irak1, Isca2, Jchain, Kars1,
Kcnn4, Kel, Kifc1, Pnp, Kmt2b, Lamp1, Laptm5, Lcp1, Lig1, Limd2, LOC120102456, LOC366772, LOC685548, LOC690109, Lsm14a, Luc7l2, Lyl1, Lyz2, Lzts2, Mag, Mcm4, Mcm5, Mdc1, Med24, Memo1,
Mgst1, Mier1, Minpp1, Mki67, Mmp14, Morc3, Mpst, Mrfap1, Mrps35, Mrps5, Mthfd2, Mxd4, Mybl2, Myh9, Nap1l1, Ncapd2, Ncaph2, Ndufa3, Ndufb7, Net1, Nfe2, Nlgn2, Nme2, Nmnat3, Nop10,
Notch2, Nptn, Npy, Nudt4, Nup107, Nup210, Orm1, Os9, Pabir1, Pacc1, Pcbp1, Pck2, Pcyt1a, Pecr, Pglyrp1, Pik3cd, Polr2c, Polr2f, Pon2, Popdc2, Ppp1r9b, Prc1, Prdx2, Prg2, Prpf38b,
Prph, Prps1, Prr13, Psmb4, Psmd2, Psme4, Ptpa, Ptpn11, Pts, Qki, Rab5if, Racgap1, Rack1, Ran, Rbbp7, Rbm10, Rbm3, Rbm39, Rbm8a, Rfc1, RGD1564906, Rgs12, Rnf130, Rnf139, Rnps1,
Rpia, Rpl29, Rpl32, Rpl35a, Rpl6, Rps15, Rps17, Rps20, Rps3a, Rps5, Rps6, Rps7-ps20, Rps8, Rpsa, Rrm1, Rsrc2, Runx1, Sdcbp, Selenof, Sert1, Sfpq, Slc30a9, Slpi, Smap2, Son,
Ssb, St3gal5, Stk38, Stmn1, Sumo3, Supt16h, Synj1, Syvn1, Tacc3, Tacr1, Tarbp2, Tardbp, Tcf19, Tcp1, Tcp11l2, Tfrc, Tgoln2, Tk1, Tln1, Tm9sf2, Tmed2, Tmem14c, Tmem86a, Tmod1, Tmod3,
Tmpo, Tollip, Trak2, Tuba1b, Tubb4b, Tubb5, Txn1, Uba2, Ube2f, Ube2j2, Ubl3, Ubqln4, Uqcrh, Urod, Usp32, Usp33, Usp7, Vdac3, Vom2r40, Vps51, Wapl, Wdr1, Wdr83os, Xpo1, Ybx1,
Ypel4, Ywhah, Zc3h15-ps3, Zfand6, Zfp469, Zfp638
